Organism: Homo sapiens
Source: Harmonizome dataset Tahoe Therapeutics Tahoe 100M Perturbation Atlas
Set type: drug perturbation
Association: gene-drug perturbation associations by differential expression of gene following drug perturbation
Measurement: gene expression by RNA-seq

Increased expression (100):
- NAMPT (nicotinamide phosphoribosyltransferase)
- PTMA (prothymosin alpha)
- OGA (O-GlcNAcase)
- RPL4 (ribosomal protein L4)
- RPS3 (ribosomal protein S3)
- RBM39 (RNA binding motif protein 39)
- RPS12 (ribosomal protein S12)
- WSB1 (WD repeat and SOCS box containing 1)
- MYH9 (myosin heavy chain 9)
- HSP90AB1 (heat shock protein 90 alpha family class B member 1)
- BASP1 (brain abundant membrane attached signal protein 1)
- RPL26 (ribosomal protein L26)
- RPS2 (ribosomal protein S2)
- ELL2 (elongation factor for RNA polymerase II 2)
- PRRC2C (proline rich coiled-coil 2C)
- RPL14 (ribosomal protein L14)
- KDM3A (lysine demethylase 3A)
- RPL37A (ribosomal protein L37a)
- HIF1A (hypoxia inducible factor 1 subunit alpha)
- EIF1 (eukaryotic translation initiation factor 1)
- MXI1 (MAX interactor 1, dimerization protein)
- ARL6IP1 (ARL6 interacting reticulophagy regulator 1)
- ANLN (anillin, actin binding protein)
- NAP1L1 (nucleosome assembly protein 1 like 1)
- KLF7 (KLF transcription factor 7)
- TMSB4X (thymosin beta 4 X-linked)
- BICC1 (BicC family RNA binding protein 1)
- COL6A3 (collagen type VI alpha 3 chain)
- SDC4 (syndecan 4)
- DCBLD2 (discoidin, CUB and LCCL domain containing 2)
- TFPI (tissue factor pathway inhibitor)
- ABCA1 (ATP binding cassette subfamily A member 1)
- LUC7L3 (LUC7 like 3 pre-mRNA splicing factor)
- NPM1 (nucleophosmin 1)
- NPEPPS (aminopeptidase puromycin sensitive)
- RPS15A (ribosomal protein S15a)
- DENND5A (DENN domain containing 5A)
- SET (SET nuclear proto-oncogene)
- AFDN (afadin, adherens junction formation factor)
- TOP2A (DNA topoisomerase II alpha)
- ITGB1 (integrin subunit beta 1)
- RAI1 (retinoic acid induced 1)
- KPNB1 (karyopherin subunit beta 1)
- RPL12 (ribosomal protein L12)
- RPS18 (ribosomal protein S18)
- RPL18 (ribosomal protein L18)
- RPL36 (ribosomal protein L36)
- HMGN2 (high mobility group nucleosomal binding domain 2)
- GNAS (GNAS complex locus)
- PAPPA (pappalysin 1)
- PTPN12 (protein tyrosine phosphatase non-receptor type 12)
- EIF4H (eukaryotic translation initiation factor 4H)
- CALM2 (calmodulin 2)
- HNRNPA1 (heterogeneous nuclear ribonucleoprotein A1)
- SERINC1 (serine incorporator 1)
- RBM25 (RNA binding motif protein 25)
- COL1A1 (collagen type I alpha 1 chain)
- ACSL4 (acyl-CoA synthetase long chain family member 4)
- AMPD3 (adenosine monophosphate deaminase 3)
- GLIS3 (GLIS family zinc finger 3)
- P4HA2 (prolyl 4-hydroxylase subunit alpha 2)
- THBS2 (thrombospondin 2)
- CEP95 (centrosomal protein 95)
- SCD (stearoyl-CoA desaturase)
- MLPH (melanophilin)
- SLC25A5 (solute carrier family 25 member 5)
- YBX3 (Y-box binding protein 3)
- HNRNPH1 (heterogeneous nuclear ribonucleoprotein H1)
- TOMM20 (translocase of outer mitochondrial membrane 20)
- TAF1D (TATA-box binding protein associated factor, RNA polymerase I subunit D)
- BRWD3 (bromodomain and WD repeat domain containing 3)
- WDFY1 (WD repeat and FYVE domain containing 1)
- CD63 (CD63 molecule)
- RPL17-C18orf32 (RPL17-C18orf32 readthrough)
- IGF2R (insulin like growth factor 2 receptor)
- PTPRF (protein tyrosine phosphatase receptor type F)
- EIF3A (eukaryotic translation initiation factor 3 subunit A)
- SPTBN1 (spectrin beta, non-erythrocytic 1)
- NT5C2 (5'-nucleotidase, cytosolic II)
- RPL13A (ribosomal protein L13a)
- AHDC1 (AT-hook DNA binding motif containing 1)
- RACK1 (receptor for activated C kinase 1)
- PRP4K (pre-mRNA processing factor kinase PRP4K)
- RSRC2 (arginine and serine rich coiled-coil 2)
- HMGB2 (high mobility group box 2)
- DHFR (dihydrofolate reductase)
- RRBP1 (ribosome binding protein 1)
- RPS17 (ribosomal protein S17)
- RAB6A (RAB6A, member RAS oncogene family)
- TM9SF3 (transmembrane 9 superfamily member 3)
- ATP13A3 (ATPase 13A3)
- PSG9 (pregnancy specific beta-1-glycoprotein 9)
- RNF149 (ring finger protein 149)
- RSL1D1 (ribosomal L1 domain containing 1)
- HGS (hepatocyte growth factor-regulated tyrosine kinase substrate)
- ZMYM2 (zinc finger MYM-type containing 2)
- TMSB10 (thymosin beta 10)
- THOC2 (THO complex subunit 2)
- ZNF292 (zinc finger protein 292)
- ARID4B (AT-rich interaction domain 4B)

Decreased expression (100):
GAPDH, SOD2, VIM, FN1, LDHA, CD44, NDRG1, HDAC9, GBE1, KCNMA1, ZSWIM6, FNDC3B, VEGFA, IQCJ-SCHIP1, PABPC1, UBC, P4HB, PLIN2, FTH1, FTL, EGR1, RPS23, SFTPA2, HSP90B1, INTS6,
RBMS3, PHLDA1, HSPA5, C6orf62, PKM, CTSD, FNIP1, GPC6, IFIT2, ATXN1, IGFBP3, B2M, HMGA2, EEF2, CITED2, CANX, TANC2, TRIO, LOC112694756, PDIA3, HIVEP2, BTG1, DIAPH2, MORF4L2, ASPH,
HMGA1, RAB7A, GOLGB1, TAPBP, RPL7A, AGAP1, TNS3, ASTN2, SQSTM1, ACTG1, HSPA9, ZHX2, ABL2, AFF3, LRRFIP1, BPTF, TXNIP, IER3, IMMP2L, RPS25, PCBP2, EGFR, RND3, WASF2, SRSF3,
MSN, GRIN2A, SPARC, EPAS1, TIMP2, VDAC1, MAP1LC3B, ZBTB20, ENO1, MAGI2, TPM1, RPS13, ZFP36L1, IARS1, IFIT3, EIF2AK2, MAGT1, RPL8, EDIL3, TNFAIP3, HLA-E, PDE10A, NAV1, POTEF, RPLP0

Set: Dorzolamide (hydrochloride)_SNU-423
Dorzolamide (hydrochloride) perturbation in SNU-423 cell line (Tahoe Therapeutics)
